Organism: Homo sapiens
Source: Harmonizome dataset LINCS L1000 CMAP CRISPR Knockout Consensus Signatures
Set type: gene perturbation
Association: gene-gene associations by differential expression of gene A following perturbation of gene B
Measurement: gene expression by L1000 assay

Increased expression (250):
AZGP1 STK10 S100P RPS4Y1 BAMBI CDH1 MLPH MMP7 TFF1 PRUNE2 MAP4K4 EIF5A NPIPB3 AGR2 RCAN1 PACSIN2 PROM1 PDZK1IP1 COPS7A TIMP4 CCL5 LCK PHLDA1 TUBB2A DKFZP586I1420
NKG7 TRIB2 ANXA6 CSRP1 SERPINB6 TMEM158 IFI6 NPTX2 MYBL1 CSTA CRYAB VDAC1 CD81 QPCT BCHE MMP9 DUSP5 EIF1AY SERPINA3 PSMB9 MAD1L1 ID4 GPM6B TRAPPC3 KRT19
AMIGO2 RARRES1 LPCAT1 RAI14 MFAP3L DES CHRDL1 ADGRG2 SLC1A1 LCN2 ERP29 RAB25 CXCL5 SORBS1 CLDN4 SEL1L3 MOK PCCA ELF5 LGALS3 KDM5D BAG3 TARP SLC44A4 PRF1
THBS4 KANK1 TCN1 AKR7A2 KLK3 TSPAN13 UTP14A UPP1 DNAJC12 HOPX MYCL GSAP COG7 ZDHHC4 OSBPL10 MSMB SPINT2 CLDN3 ELF3 NIT2 SYNM ACAN NRIP3 FXYD6 TENT5C
OCRL PTN SORBS2 TAPBP EIF3B SAP18 NPRL2 CRYBG1 PRR5 GPX3 MCAM HSPB8 FGF13 CNN1 KLRK1 ZYX MS4A1 GNLY REEP1 CTSW IER2 IL6R STEAP1 NEBL PDLIM3
PIK3R1 ACP3 TFF3 BZW2 SRPX GSTT1 ENO2 BCL2A1 KCND3 ODC1 DDIT4 TGFA SAT1 NPTXR ERBB2 STK26 PITPNC1 TMX4 ECM1 BUD23 COL2A1 BIRC2 SINHCAF CXCL8 SLC5A1
CANT1 LAT2 DDX11 PAGE4 OSBPL8 SIDT2 HMGN4 AQP9 KLF11 PITX3 SPON2 TXNIP CORO1A KRT23 MPHOSPH8 ACP5 SLC7A5 PPIE CD36 SCNN1A GALNT11 DDX3Y BSPRY POLD2 TMC5
CST3 LPGAT1 DNAJC7 COBL PDIA3 TRMT2B CYRIA DHDDS CEACAM5 SORD NKX3-1 EIF3I SMTN MIA DDX10 PRPF4 CALCA PCTP CD79A SERPINE2 FOSL1 DEGS1 MYO1F SQOR CCDC22
G0S2 PSAP SLC15A2 BCR TIMM17B ZNF544 ZNF586 NUDT4 NBL1 UBE2S LYN TUFT1 TCEAL2 SLC5A6 SOX10 UGCG RETREG3 RADX ZNF593 GMDS NUDT1 RHOC SYNE2 LEFTY1 PCSK1
RFNG TBX3 EPCAM EIF6 PDGFA ABCA12 COL9A2 CHRNA9 TSPAN4 NPDC1 PLEKHB1 GPR137B HSD11B1 DNM1L TLE2 CDH3 CALML5 LTBP2 NCAM1 PTGES PSMD3 PTPRCAP EIF4E2 SLC12A2 PDLIM5

Decreased expression (249):
OXA1L CA2 MECOM F13A1 CLEC2B EFEMP1 RGCC ENPP2 TPD52L1 SLIT2 PHACTR2 PCNA GNAS COL5A1 ABHD3 XIC AKR1C3 EMC2 BTBD3 MTUS1 TCF4 CLIC5 MAN2A1 ARNT2 MAGEA3
AUH VSIG4 ZMIZ1 DNAJA3 RNASE1 LY96 SDC2 DKK1 TCF12 ZNF423 PDE8A IFIT1 FZD6 KIF14 ELP1 DAPK1 MEIS2 ITGA6 PCLAF LOX LMAN1 KCNN3 PTGIS DPYD FBN1
DCPH1 ANXA3 S100A9 CXCL10 MOB4 IQGAP2 AKR1C2 FAM171A1 IFI44 AKR1C1 NECTIN3 NDUFV2 PLTP EVI2A HPGD DYNLL1 KLF7 LRIG1 HDGFL3 RAPGEF5 SLC31A2 EIF5B SOX11 ZNF281 TYMS
RDX MN1 TGFBR2 IFI44L MNAT1 MFAP5 HOXD1 RIDA FOCAD CD55 MFAP4 PTGER4 MXRA5 MDFIC TMEM126B RPRD1A FNDC3B LEPROT RECK ACSL4 CCP110 HSPD1 GLS ME2 MTX2
CD40 NIT1 MLLT3 ABAT GSTA1 LPAR1 CCNC TNFSF10 TXNDC9 MOXD1 HSPE1 IFT57 F2R TCFL5 MID1IP1 COL3A1 MRPS28 CLDND1 APOH EXOC5 ATP6V1C1 NDUFB3 ACADM CCNG1 PDCD10
CERS2 SELENOP IL1R1 EFHD1 STAM FLT1 PPIG ALOX5 DMD SOAT1 ADGRL2 PXDN GAB2 VSNL1 LIMCH1 RTN4 SF3B1 NRGN GPR37 FGG ASPA CDA CPOX MAL GIMAP6
AKR1B10 PLA2G4A RAB1A MARCHF7 KCNJ2 CYP4B1 MAIP1 B3GNT2 MFAP2 GASK1B CYBRD1 DOCK9 UTRN CD163 PEG10 WIPF1 SLPI CD164 ACKR3 LRRC17 NDUFB6 CHSY1 SERPINB8 MRPL13 GNAI1
PSMD10 ANOS1 FNDC3A NDUFB5 NHERF1 CLCA4 RGS5 HNMT GOLM1 ITPRID2 COL4A5 FUT8 LMBRD1 GABRE ASF1A REV3L CD46 ATP5MJ PLEKHA1 MARCKS PCDH17 EML4 SPRR1B GULP1 DLD
CFTR RGL1 H2BC12 H2AC25 UXT ZEB1 UCP2 GJA1 MTDH TRIM22 ATG5 SGCE ANPEP ASPN EXT1 F2RL1 LAPTM4B MKNK1 SDHB KRT6A MAN1A1 HACD3 SPIN1 SMARCA1 ADAM10
DOCK4 TMEM243 APIP SNX7 LRRN3 SNX5 POLR2K H1-2 CLNS1A SC5D SLC25A24 MRTFB LAMP3 SIRT3 FOLR1 ADNP NDUFS1 NNT KIF5B EREG TLE4 SPRY1 CBX1 YIPF5

Gene set: FLAD1
flavin adenine dinucleotide synthetase 1. This gene encodes the enzyme that catalyzes adenylation of flavin mononucleotide (FMN) to form flavin adenine dinucleotide (FAD) coenzyme. Alternatively spliced transcript variants encoding distinct isoforms have been observed. [provided by RefSeq, Jul 2008] (NCBI Entrez Gene Database, 80308)
Link: https://ncbi.nlm.nih.gov/gene/80308
